Organism: Homo sapiens
Source: Harmonizome dataset LINCS L1000 CMAP CRISPR Knockout Consensus Signatures
Set type: gene perturbation
Association: gene-gene associations by differential expression of gene A following perturbation of gene B
Measurement: gene expression by L1000 assay

Increased expression (250):
RPS4Y1, EIF1AY, FABP7, ADD3, KDM5D, CRIP1, PROM1, FCGBP, LTF, RBM47, CDH1, AK4, PODXL, ZDHHC6, DDX3Y, TNNC1, TMEM38B, MBD1, RPA3, PSMD10, CDC20, FAR2, IFIT1, PMP2, PADI2,
EFHD1, BRCA1, SELENOW, SKP1, GPA33, CA4, CEACAM1, OXA1L, GFAP, SLC2A3, CHEK2, FERMT1, METRN, AK1, PRTN3, MSX1, SUMO3, GAPDH, MYBPC1, ALOX5AP, SLC26A3, PLP1, AREG, FABP1, TP53I3,
ACKR3, CRK, XPO7, MAB21L2, EDN3, SPINK4, PLPBP, HEY1, CYBA, RBBP4, PRPF4, APOLD1, CHMP2B, GATD3, LAGE3, JAM2, CREM, DNMT3A, MAPT, JPT2, SPARCL1, LGALS13, AOC1, ENPP2, PDE4B,
MXI1, PRR5L, GPM6A, MAP2K6, CNOT7, ATP5F1C, HSD11B2, JPT1, PIP5K1B, RAB11FIP1, IMPDH2, USP9Y, ATRAID, COL9A3, POPDC3, MAL, FOXG1, RPL35, EAPP, ID3, MTUS1, SATB2, GPX1, ACAT2, TNIP1,
RHOF, PTP4A1, KRT20, CD93, GMDS, WDR7, SLN, LMNB1, ZG16, LSM1, ADGRE1, TXN, HPGDS, EEF1A2, MS4A12, BLM, SCRG1, PPP2R2B, ANXA6, ETFB, HIP1, CHMP1B, RPL14, OLFML2A, SLC17A5,
HSBP1, GNAS, SPRED2, TAF10, DHRS2, YBX1, ELP4, RAB33A, ICAM3, MRPL39, TBXA2R, LEFTY1, ASH2L, UXT, GPD1L, MTARC1, PGF, CDA, RGS1, PRDX3, PLK1, ISG15, TFDP1, EEF1D, CRYAB,
TAF9B, UGT2B28, PUF60, CHRNA5, SLIRP, TIMM22, NHERF1, CSGALNACT1, LIMCH1, FAM162A, MAB21L1, ZDHHC4, ABCG2, MYOM2, RMND1, SSR3, PABPC3, CCNA2, PPA1, RGCC, NEDD9, RPL36, ECI2, CASQ2, STON1,
MYRIP, ILK, TNNI1, CHKB, CLCA4, IGFBP6, FAM107A, HSP90AA1, ANXA3, CA2, CLTB, GSTO1, GCA, GTF3A, HAUS4, ATP1A2, RAD51, IFI44, FRAT2, SYNM, RFC2, OSTF1, IFI44L, DARS1, NAT1,
CASP2, RCAN1, EIF3E, PRKCQ, VPS35, AKIRIN1, MPC1, ALDOA, BMP2, HNRNPL, MEP1A, CXCL12, DOK5, EIF2S3, FXN, COX7A2, DHTKD1, CSRP3, CRIPT, TMOD3, ELAVL1, COMMD8, ADK, NCAPD2, SHCBP1,
SNRPG, TDP1, PDE3B, SLC27A2, FXYD6, MRPS33, LDB3, MIS18A, RPP40, OLFML3, CLDN8, MYB, GEMIN2, LCP1, RBM3, DKK1, NOX1, RPL35A, TARBP1, PLIN3, PAMR1, ESD, PDCD4, PLA2G2A, LRRC17

Decreased expression (249):
SSBP2, XIC, CYP1B1, G0S2, MMP1, TGFBI, SPON2, LEF1, GPNMB, BASP1, CHI3L1, S100A8, QPCT, PDZK1IP1, MMP7, WT1, DNAJA3, C1R, MMP9, ALOX5, ASNS, POU2AF1, HS2ST1, S100A9, CTSH,
DEGS1, ACSL1, CD40, DCN, TIMP1, USP7, SERPINA1, TM9SF3, AZGP1, PLD3, PCDH9, PCP4, OSBPL8, CFB, PPL, TACSTD2, NNMT, ACADVL, HOXC6, KRT17, ALDH7A1, ALDH1A1, RARRES2, VLDLR, SIDT2,
RUFY3, SLC30A1, NTS, WASHC4, PLXNC1, SYNGR3, TFPI2, LYZ, EIF2AK3, BTG1, MCUB, SLC7A8, TSPYL5, LCK, PAX5, P3H2, GREM1, CADM1, ARGLU1, CYP4B1, AEBP1, FCGR2B, AMIGO2, DDX3X, COMT,
HLA-DQA1, APLP2, PLXNB2, FADS3, IFI16, KAT2B, CAMKK2, KRT16, PLEKHA5, PSAP, COL5A2, SEMA3C, PDGFC, EIF1AX, SUCO, DCLK1, DSE, GZMA, SMARCC2, SLC35D1, CSTA, PKP1, SERPINB7, GARS1, ALOX15B,
KLHDC10, CTSK, SYT1, NOX4, CHI3L2, TUBB2A, CCL19, IGFBP2, MSMB, ITGAV, RTN1, OPN3, CDH3, C2, PRKAR2B, NBL1, MAGED1, COL4A5, CD46, KRT6A, CD163, MAOA, MCOLN1, SNAI2, CLEC7A,
PEG10, DMTF1, OS9, ITPR3, TLE4, YBX3, C1S, MAP4K3, AHNAK2, TGM2, TMEM45A, NUMA1, SMC1A, GAREM1, ZFP36L1, NKX3-1, OSR2, NUSAP1, MAF, SERPINB4, KIF5B, CXCL9, ARG2, TDO2, ENTPD4,
BAZ2A, LUC7L3, PBXIP1, NIBAN1, PIN1, AQP9, NPEPL1, IGF2R, COL1A1, PRSS8, NPY, TRPM4, CXCL13, KCNK3, NUPR1, KRT15, WNT5A, STX4, BLNK, CDKN1A, HP, ROBO1, OSBPL10, TM7SF2, ABCC5,
NUP58, DMXL2, SHC1, RIN2, LUM, CPB1, SNAP29, ATG4B, RAI2, CLEC2B, CTSF, LOXL2, PTPRM, FBXL5, KANK1, AADAC, HNRNPH3, PLTP, S100A11, IDO1, TUBB6, CHAC1, CCNL2, FOXO1, NEFH,
SGMS1, CHD8, KDM6A, ERBIN, GZMB, TXLNA, PRKCB, PTPN13, PRP4K, ACP3, CHN1, NPL, SLC7A5, ESYT1, RABEP2, FGR, CAV2, HSD11B1, COLEC12, ACAP2, PI4KA, ALDH3A1, PRKAR1A, MAT2A, CLSTN3,
NOTCH2, SUGP2, LYPD1, PHTF2, SERPINE2, NIT1, ZRSR2, MTCL1, ARIH1, S100A2, MOK, SCAF4, MAFB, PCGF3, STAT6, ZDHHC17, DOCK4, GPATCH8, AP3D1, HOMER2, TBC1D8, F13A1, FLRT3, RNPS1

Set: NR2C1
nuclear receptor subfamily 2, group C, member 1. This gene encodes a nuclear hormone receptor characterized by a highly conserved DNA binding domain (DBD), a variable hinge region, and a carboxy-terminal ligand binding domain (LBD) that is typical for all members of the steroid/thyroid hormone receptor superfamily. This protein also belongs to a large family of ligand-inducible transcription factors that regulate gene expression by binding to specific DNA sequences within promoters of target genes. Multiple alternatively spliced transcript variants have been described, but the full-length nature of some of these variants has not been determined. [provided by RefSeq, Jul 2008] (NCBI Entrez Gene Database, 7181)
Link: https://ncbi.nlm.nih.gov/gene/7181
